Set: CPC014 MCF7 6H-s1095-10.0
Species: Homo sapiens
Database: Enrichr library LINCS L1000 Chem Pert
Set type: genes differentially expressed after treatment with a drug or compound
Resource: https://clue.io/

Up-regulated or higher (79):
ABCC3, ACOT9, ACP1, ALAS1, ALDH1B1, AMDHD2, ANGPTL2, ANK2, ARL4C, ASIP, ATP6V0A1, AVP, BAX, BMP15, CCDC144A, CCNA1, CCNA2, CDC20, COL18A1, COL1A1, CRH, CRISP1, CSNK1G2, CTNNA1, CYP2A6,
CYP2E1, DBH, DDR1, DNAH3, DNASE1L3, DR1, DST, DUSP1, EPS8L1, ETV2, FBL, FBXO24, FOSL2, FZD9, GADD45A, GHR, GNAI2, GOLGA1, HBS1L, HERC6, IMP4, KAT2B, KCNA3, LAMA3, LIMCH1,
MAP2K2, MEIS3P1, MTMR7, MXI1, NBR1, NCR3, NOTCH1, OGFRL1, PATJ, PLPBP, PLS1, POGLUT2, PPP1R3D, PPP6R1, PRR5, RAB3GAP2, RBM6, RIPOR1, SLC17A7, SNHG20, SPIDR, STUM, TAF9B, TEDC2, VCAM1,
VWA7, WWC2, ZC3H7B, ZNF586

Down-regulated or lower (64):
- AASDHPPT (aminoadipate-semialdehyde dehydrogenase-phosphopantetheinyl transferase)
- ACTR5 (actin related protein 5)
- ADD3 (adducin 3)
- ADGRG3 (adhesion G protein-coupled receptor G3)
- ADSL (adenylosuccinate lyase)
- AGK (acylglycerol kinase)
- ALDOC (aldolase, fructose-bisphosphate C)
- ALX3 (ALX homeobox 3)
- APC2 (APC regulator of Wnt signaling pathway 2)
- ARHGAP32 (Rho GTPase activating protein 32)
- ASGR1 (asialoglycoprotein receptor 1)
- ATP2A3 (ATPase sarcoplasmic/endoplasmic reticulum Ca2+ transporting 3)
- ATP2C1 (ATPase secretory pathway Ca2+ transporting 1)
- ATP9A (ATPase phospholipid transporting 9A)
- BECN1 (beclin 1)
- CACNG2 (calcium voltage-gated channel auxiliary subunit gamma 2)
- CADM4 (cell adhesion molecule 4)
- CAMK2B (calcium/calmodulin dependent protein kinase II beta)
- CAPZB (capping actin protein of muscle Z-line subunit beta)
- CASP1 (caspase 1)
- CASP3 (caspase 3)
- CCDC25 (coiled-coil domain containing 25)
- CCHCR1 (coiled-coil alpha-helical rod protein 1)
- CD3G (CD3 gamma subunit of T-cell receptor complex)
- CEP43 (centrosomal protein 43)
- CGA (glycoprotein hormones, alpha polypeptide)
- CISD1 (CDGSH iron sulfur domain 1)
- CSPG5 (chondroitin sulfate proteoglycan 5)
- CTNND1 (catenin delta 1)
- CYP2A7P1 (cytochrome P450 family 2 subfamily A member 7 pseudogene 1)
- DIMT1 (DIM1 rRNA methyltransferase and ribosome maturation factor)
- DKK4 (dickkopf Wnt signaling pathway inhibitor 4)
- DMAC2L (distal membrane arm assembly component 2 like)
- DNAI2 (dynein axonemal intermediate chain 2)
- EIF1 (eukaryotic translation initiation factor 1)
- EIF2AK1 (eukaryotic translation initiation factor 2 alpha kinase 1)
- ELAVL1 (ELAV like RNA binding protein 1)
- EMILIN2 (elastin microfibril interfacer 2)
- EPHA3 (EPH receptor A3)
- FAM222B (family with sequence similarity 222 member B)
- FBXO11 (F-box protein 11)
- FERMT2 (FERM domain containing kindlin 2)
- FGFR2 (fibroblast growth factor receptor 2)
- FKBP4 (FKBP prolyl isomerase 4)
- GNPDA1 (glucosamine-6-phosphate deaminase 1)
- GPR161 (G protein-coupled receptor 161)
- GRIA3 (glutamate ionotropic receptor AMPA type subunit 3)
- HILPDA (hypoxia inducible lipid droplet associated)
- HLA-DMA (major histocompatibility complex, class II, DM alpha)
- HLA-DRA (major histocompatibility complex, class II, DR alpha)
- JMJD6 (jumonji domain containing 6, arginine demethylase and lysine hydroxylase)
- LINC01565 (long independently transcribed non-coding RNA 1565)
- METRN (meteorin, glial cell differentiation regulator)
- MNAT1 (MNAT1 component of CDK activating kinase)
- NOSIP (nitric oxide synthase interacting protein)
- NUSAP1 (nucleolar and spindle associated protein 1)
- PRR15L (proline rich 15 like)
- SHB (SH2 domain containing adaptor protein B)
- SMNDC1 (survival motor neuron domain containing 1)
- TMCO1 (transmembrane and coiled-coil domains 1)
- TRAPPC6A (trafficking protein particle complex subunit 6A)
- TSPAN3 (tetraspanin 3)
- TUBB6 (tubulin beta 6 class V)
- ZNF232 (zinc finger protein 232)
